Organism: Homo sapiens
Source: Enrichr library LINCS L1000 Chem Pert
Set type: genes differentially expressed after treatment with a drug or compound
Resource: https://clue.io/

Up-regulated or higher (122):
ACAP1, ACKR4, ACSBG2, ACTL8, ADCYAP1, AKIRIN2-AS1, AKR1A1, ANGPTL2, ANKRD10, ANXA4, AOC4P, AP2S1, ARID5B, ATOSB, BAP1, BEX4, BMP15, BTN2A2, C11orf71, CA14, CA5BP1, CACNA1D, CAPN10, CASQ1, CCDC59,
CCDC6, CCKBR, CCL25, CCND2, CD4, CDC14B, CDKN2A, CENPF, CFH, CIAO3, CKB, COPZ2, CORO1A, CPB2, CSF3R, CST8, CSTF2T, CTBP1, CTRL, CYP3A43, DDX60, DKK3, DNAAF2, DR1, DSTN,
ECH1, EDA, EPHA3, EZH2, FBXL12, FBXW10B, FGF6, FRY, FSHB, FYN, GABRB2, GOLGA2, GPR107, GREM2, GZMA, H2BC4, HCFC2, HDAC6, HFE, HIGD1B, HOMER2, IGHM, IGSF9B, ITGB5, JPT2,
KIF5C, KLHL21, KRT84, KSR1, LAP3, LDB3, LEPR, LINC00597, LRPAP1, LY75, MAMLD1, MAP2K2, MAP2K5, MEIS3P1, MPIG6B, NCR3, NFIB, NPHP4, NQO2, NUDT7, PAGR1, PNP, POLR1C, PRCP, PSIP1,
PTK2B, PWP1, RAB3GAP2, RAD50, RASA1, REG1CP, SHB, SHTN1, SMC1A, SORBS3, SPR, TACR1, TAF1A, TCAF1, TRAPPC3, TRIB3, UBE2C, UBQLN2, UTP14A, VAPB, VWA7, XPO7

Down-regulated or lower (110):
- ABI2 (abl interactor 2)
- ACAA2 (acetyl-CoA acyltransferase 2)
- ADAM17 (ADAM metallopeptidase domain 17)
- ADAM28 (ADAM metallopeptidase domain 28)
- ADCK2 (aarF domain containing kinase 2)
- AGER (advanced glycosylation end-product specific receptor)
- AICDA (activation induced cytidine deaminase)
- AKT1 (AKT serine/threonine kinase 1)
- AMACR (alpha-methylacyl-CoA racemase)
- ANK2 (ankyrin 2)
- AP1M2 (adaptor related protein complex 1 subunit mu 2)
- APOBEC3G (apolipoprotein B mRNA editing enzyme catalytic subunit 3G)
- ARHGAP25 (Rho GTPase activating protein 25)
- ARL3 (ARF like GTPase 3)
- ATF1 (activating transcription factor 1)
- B3GALT1 (beta-1,3-galactosyltransferase 1)
- BCKDHB (branched chain keto acid dehydrogenase E1 subunit beta)
- BCKDK (branched chain keto acid dehydrogenase kinase)
- BCL10 (BCL10 immune signaling adaptor)
- BHLHE40 (basic helix-loop-helix family member e40)
- BICD2 (BICD cargo adaptor 2)
- BLNK (B cell linker)
- BLOC1S1 (biogenesis of lysosomal organelles complex 1 subunit 1)
- C19orf53 (chromosome 19 open reading frame 53)
- C1orf56 (chromosome 1 open reading frame 56)
- C2CD2 (C2 calcium dependent domain containing 2)
- CALR (calreticulin)
- CAPZA2 (capping actin protein of muscle Z-line subunit alpha 2)
- CARMIL1 (capping protein regulator and myosin 1 linker 1)
- CCL5 (C-C motif chemokine ligand 5)
- CCND1 (cyclin D1)
- CD55 (CD55 molecule (Cromer blood group))
- CDC25C (cell division cycle 25C)
- CDKN2D (cyclin dependent kinase inhibitor 2D)
- CENPC (centromere protein C)
- CEP135 (centrosomal protein 135)
- CEP97 (centrosomal protein 97)
- CLEC4M (C-type lectin domain family 4 member M)
- CLTCL1 (clathrin heavy chain like 1)
- COPB2 (coat protein complex I subunit beta 2)
- CPNE6 (copine 6)
- CPOX (coproporphyrinogen oxidase)
- CRK (CRK proto-oncogene, adaptor protein)
- CSF2RA (colony stimulating factor 2 receptor subunit alpha)
- DDX19A (DEAD-box helicase 19A)
- DHRS2 (dehydrogenase/reductase 2)
- DLEC1 (DLEC1 cilia and flagella associated protein)
- DMAC2L (distal membrane arm assembly component 2 like)
- DRAP1 (DR1 associated protein 1)
- DST (dystonin)
- EHMT1 (euchromatic histone lysine methyltransferase 1)
- EIF4G1 (eukaryotic translation initiation factor 4 gamma 1)
- EML3 (EMAP like 3)
- EPAS1 (endothelial PAS domain protein 1)
- EPHB1 (EPH receptor B1)
- ERAL1 (Era like 12S mitochondrial rRNA chaperone 1)
- EZR (ezrin)
- FRMPD4 (FERM and PDZ domain containing 4)
- FUBP1 (far upstream element binding protein 1)
- FZD1 (frizzled class receptor 1)
- G3BP2 (G3BP stress granule assembly factor 2)
- GABRR2 (gamma-aminobutyric acid type A receptor subunit rho2)
- GFPT1 (glutamine--fructose-6-phosphate transaminase 1)
- GJB5 (gap junction protein beta 5)
- GPR161 (G protein-coupled receptor 161)
- GZMK (granzyme K)
- HBS1L (HBS1 like translational GTPase)
- HEBP1 (heme binding protein 1)
- HESX1 (HESX homeobox 1)
- HILPDA (hypoxia inducible lipid droplet associated)
- HIP1 (huntingtin interacting protein 1)
- HLA-DMA (major histocompatibility complex, class II, DM alpha)
- HLA-DRB6 (major histocompatibility complex, class II, DR beta 6 (pseudogene))
- HLF (HLF transcription factor, PAR bZIP family member)
- HLTF (helicase like transcription factor)
- HNRNPH2 (heterogeneous nuclear ribonucleoprotein H2)
- HNRNPH3 (heterogeneous nuclear ribonucleoprotein H3)
- IFT81 (intraflagellar transport 81)
- KIAA0894
- KNG1 (kininogen 1)
- KNL1 (kinetochore scaffold 1)
- LAMB4 (laminin subunit beta 4)
- LBR (lamin B receptor)
- LINC01565 (long independently transcribed non-coding RNA 1565)
- MACF1 (microtubule actin crosslinking factor 1)
- MAPKAPK5-AS1 (MAPKAPK5 antisense RNA 1)
- MAU2 (MAU2 sister chromatid cohesion factor)
- NAV2 (neuron navigator 2)
- NUP133 (nucleoporin 133)
- OLFML2B (olfactomedin like 2B)
- OSER1 (oxidative stress responsive serine rich 1)
- OXCT1 (3-oxoacid CoA-transferase 1)
- P2RY2 (purinergic receptor P2Y2)
- PMM2 (phosphomannomutase 2)
- PPP2R5D (protein phosphatase 2 regulatory subunit B'delta)
- PRB1 (proline rich protein BstNI subfamily 1)
- PUM2 (pumilio RNA binding family member 2)
- RADX (RPA1 related single stranded DNA binding protein, X-linked)
- RBM15B (RNA binding motif protein 15B)
- RBM48 (RNA binding motif protein 48)
- RNMT (RNA guanine-7 methyltransferase)
- RPL39L (ribosomal protein L39 like)
- RRP8 (ribosomal RNA processing 8)
- SUGCT (succinyl-CoA:glutarate-CoA transferase)
- TIMCC (TIM double twin CX3C motif chaperone)
- TMEM258 (transmembrane protein 258)
- TOX4 (TOX high mobility group box family member 4)
- TP53BP2 (tumor protein p53 binding protein 2)
- TSPAN4 (tetraspanin 4)
- VCAN (versican)

Gene set: CPC014 PC3 24H-ei-346-10.0
